Gene set: schizophrenia DOID-5419 human GSE12679 sample 769
Species: Homo sapiens
Database: Enrichr library Disease Perturbations from GEO
Study: GSE12679
Set type: genes differentially expressed in disease samples or models against controls
Resource: http://www.ncbi.nlm.nih.gov/geo/

Up-regulated or higher (185):
ALDOC, ALG9, ANKRD13D, ANKRD33B, APBB3, APOL2, APOLD1, ARHGEF18, ASPDH, ATP5MC1, ATRNL1, BMI1, BTN3A2, C2orf80, CABP1, CAMK1D, CAMTA2, CARMIL3, CCDC184, CDR1, CEND1, CFAP263, CHGA, CHRM1, CLEC4GP1,
CNTN3, COX19, CPT1C, CREG2, CSMD3, CSRP1, CXCL14, DAND5, DCAF6, DEDD2, DIPK1A, DUSP22, DYNLT3, EBPL, EEF1A2, EIF3CL, EIF3G, EIF4B, ELOVL4, EMILIN3, ENTREP1, EPN3, FAM161B, FAM216A, FGFR3,
FJX1, FOLR1, FOXO4, FRMPD2B, FSTL5, GAPDH, GDF1, GJA1, GNG10, GNG3, GOLGA8A, GOLGB1, GPAT2, GPATCH8, GPX4, GSS, GUCY1B1, H1-0, HEATR6, HMX1, HSPA1A, IFI6, IGFLR1, INA, KANK4,
KCNS1, KIRREL3, LHFPL4, LOC100133130, LOC100190986, LOC100507557, LOC100508591, LOC285074, LOC728730, LOC729218, LRRC8A, MANBAL, MAP7D2, MEA1, MED29, METTL1, MGC24103, MIEN1, MLH1, MMUT, MNT, MRM3, MRPS24, MRPS30, MT-CO1,
MT-CO2, MT-ND4, MT-ND6, NARS1, NCOA4, NDUFV3, NECAB1, NEFH, NFXL1, NKD2, NOP56, NOP58, NPIPB5, NRCAM, NRSN1, ORC3, P4HA1, PABPC1L2B, PCBP4, PCP4, PEX14, PFDN1, PGM5-AS1, PIGZ, PKD1P1,
PPDPF, PPL, PPP2R5B, PPP3CA-DT, PRELID3B, PRR18, PRRT3, PSMD14, PSMG2, RAB10, RAB3A, RAB9B, RABIF, RASD1, RGPD8, RORB, RPS15, RPS6KL1, SANBR, SEC16A, SECISBP2L, SHARPIN, SHISA6, SLC13A5, SLC17A6,
SLC17A7, SLC47A1, SLITRK2, SNAP25, SNAP47, SPATA2L, SPCS1, STAR, TADA2B, TAFA1, TAX1BP1, TESK1, TMEM184C, TNFRSF12A, TRIM73, TSPAN31, TUFT1, UBA52, UTP14A, VAMP1, VPS4A, WASH3P, WASHC1, WIF1, YBX1,
YWHAE, ZBBX, ZDHHC11, ZNF285, ZNF302, ZNF34, ZNF420, ZNF574, ZNF827, ZNF879

Down-regulated or lower (415):
A2M AACS ABCA17P ABCG2 ABRACL ACAD11 ACTR3 ACTR5 AK5 ALAS1 ALG6 AMIGO2 ANKRD29 ANKRD35 ANKRD46 ARL6IP5 ARL8B ASPHD2 ASTN2 ATP1B1 ATRAID BABAM1 BBS12 BBS4 BEX1
BEX2 BID BLCAP BOD1 BRD2 BTAF1 BTBD1 BTBD3 BTN2A1 BZW2 C11orf87 C15orf61 C2orf15 CAMLG CBX1 CBX7 CCDC12 CCK CCNC CCNQ CDC26 CDIPT CDKN3 CEP76 CHCHD3
CHRDL1 CHSY3 CHURC1 CIAO2B CNEP1R1 COA5 COA6 COL16A1 COMMD2 COPS5 COQ10A COQ5 COX6C COX7A1 COX7A2L COX7C CRBN CREG1 CRLF3 DCK DCUN1D2 DCUN1D5 DDX1 DDX25 DDX47
DENND4B DHCR24 DHX15 DLEU1 DMTF1 DNAJC1 DNTTIP2 DPM1 DPY19L2P2 DPYSL2 DUSP12 DUSP28 DUSP6 DYNLT2B E2F3 EBAG9 EEF1A1P9 EEF1B2 EEIG2 ELMOD1 ELOC ENC1 ENDOD1 ERC2 ERMN
EVI2A FAM13B FAM149A FAM174A FAM177A1 FAM217B FAM228A FAM32A FAM89A FAXC FBXO33 FBXW7 FGF7P3 FKTN FLJ42351 FN3KRP FNBP1L FTSJ3 FUCA1 FUNDC1 GABARAPL2 GADD45A GALNT11 GAR1 GARS1
GASK1B GDAP1 GLCE GNAZ GNL2 GNPDA1 GOLT1B GPATCH1 GPR158 GPRASP1 GRIA2 GRM3 GSKIP GSPT2 H2AZ1 H3P6 HBB HDHD5 HEY1 HSPB3 HSPBAP1 ICE1 IER3 IFT20 IL40
INPP1 IRF2BPL ITGB1BP1 JCAD JKAMP JMJD1C-AS1 KANSL2 KCTD12 KIF3A KLF10 KLHDC2 KLHL12 LAMTOR5 LCLAT1 LDHB LEMD3 LGMN LHFPL6 LINC00323 LINC00537 LINC00622 LINC01003 LOC100129550 LOC100132741 LOC100289109
LOC100506497 LOC100506676 LOC100507186 LOC100507619 LOC100509093 LOC153546 LOC158402 LOC339988 LOC648556 LOC653602 LOC729732 LRBA LRP1B LRP2BP LYSMD2 LYSMD4 MAGED1 MICU2 MIR22HG MKKS MMADHC MMD MOSMO MPHOSPH10 MPPED2
MRAP2 MRFAP1 MRPL32 MSMO1 MST1 MTDH MTERF3 MTFMT MTMR6 MYL5 NBEAL1 NCAN NCR3LG1 NDN NDUFA8 NDUFAB1 NDUFAF1 NDUFB1 NDUFB2 NDUFS6 NIPA2 NLRC5 NOL11 NOL8 NPTN
NPTX1 NPY NSF NUDT15 NUDT18 NUDT9 NWD2 OAT OCIAD2 OPN3 OTUD6B-AS1 PABIR2 PAF1 PAQR6 PCDH17 PCDH9 PCDHB7 PCMT1 PDZRN4 PEG10 PET100 PFDN2 PFKFB3 PFN2 PGM1
PHACTR3 PIGY PKDCC PLPP6 PLPPR4 PMEPA1 POLR2G POLR2H PPM1B PRDX4 PRICKLE2 PRKAG2-AS1 PRMT5 PRRG1 PRXL2C PSMA6 PSMB5 PSMC6 PSME2 PSMG3 PTENP1 PTMA PTPRR PTPRZ1 PUS7
RAB39B RALA RAN RAP1GAP2 RBKS RCN2 REEP1 RGPD4 RGS7BP RIOK1 RND1 RNF11 RNF150 RNF175 RNF19A RNF20 ROBO1 RPIA RPL19 RPL27 RPL27A RPL34 RPL4 RPL9 RPRML
RPS15A RPS29 RPS3A RRAGD RXYLT1 SAC3D1 SAMTOR SATB2-AS1 SCAF8 SCG5 SDHAP1 SDHAP2 SEC22A SEC24B SELENOK SEMA4C SEPTIN7-DT SERINC1 SERPINI1 SGCE SHLD2 SHTN1 SLBP SLC16A14 SLC25A3
SLC25A36 SLC26A4-AS1 SLC35E2A SLC35G2 SLC5A3 SLIRP SLITRK2 SLITRK5 SMG1P5 SMIM17 SMIM43 SMNDC1 SMYD3 SNAP91 SNHG6 SNRNP25 SNRPG SNX7 SORCS2 SPCS2P4 SPINT2 SRP19 SSX2IP STAM STX12
SUCLA2 SUSD6 SYT1 SYT17 TAC1 TAF7 TAGLN3 TBPL1 TCEAL4 TCP1 THAP12 THOC3 TIGD2 TIPARP TIPE1 TM9SF2 TMEM128 TMEM14A TMEM178A TMEM18 TMEM208 TMEM223 TMEM258 TMEM263 TMEM41B
TP53TG3B TPST2 TRAF3 TRIAP1 TRIM37 TSNAX TSPAN7 TTC19 TTI2 UAP1 UBL4A UBL5 UBP1 UBQLN2 UBR7 UBXN7 UMODL1-AS1 UNC50 UPP1 UQCC4 USO1 USP1 USP16 USP39 VOPP1
VPS33B WDR47 XAGE-4 YARS2 YIF1A ZBTB8A ZC3HAV1L ZCCHC2 ZNF112 ZNF12 ZNF14 ZNF239 ZNF32 ZNG1A ZYG11B
